# CAMK1

Organism: Homo sapiens
Source: Harmonizome dataset LINCS L1000 CMAP CRISPR Knockout Consensus Signatures
Set type: gene perturbation
Association: gene-gene associations by differential expression of gene A following perturbation of gene B
Measurement: gene expression by L1000 assay

calcium/calmodulin-dependent protein kinase I. Calcium/calmodulin-dependent protein kinase I is expressed in many tissues and is a component of a calmodulin-dependent protein kinase cascade. Calcium/calmodulin directly activates calcium/calmodulin-dependent protein kinase I by binding to the enzyme and indirectly promotes the phosphorylation and synergistic activation of the enzyme by calcium/calmodulin-dependent protein kinase I kinase. [provided by RefSeq, Jul 2008] (NCBI Entrez Gene Database, 8536)

Increased expression (250):
XIC, TXNDC9, SLC25A46, H2AC6, ISG15, ESR1, FRS2, SCG5, HNMT, NEFH, IFI27, EGR1, SLC30A1, KLF10, SELENOP, PCP4, MIR22HG, PLIN2, SLC16A1, RAB32, PMAIP1, YAP1, TMEM176B, PRPF40A, MAN2A1,
SLC19A2, ERBIN, ARMCX1, CD55, SULT1C2, IFI6, ORC4, DNAJB9, JUNB, BIRC2, SDC2, IFIT1, LYPLA1, MX1, RYBP, BAG2, GLS, PTGER3, PTP4A1, ASS1, SPIN1, HMOX1, HERPUD1, SLC7A8, PDCD10,
IRF9, FUT8, DDIT3, MYO1B, LSM5, TMEM126B, CHAC1, ENPP1, SERPINB8, HPGD, TUBB2A, CHD1, CADM1, ARID4B, CHGB, SMPDL3A, MARCHF7, C21orf91, BAZ2B, NREP, OLFML3, DCPH1, TEX10, NECTIN3, H2BC21,
EGR3, NAT1, RAB38, HOXB6, RSL24D1, NSG1, H2BC5, ATF3, STAG2, ETS2, DENND1B, PHACTR2, SPINK1, HSPA2, FLRT3, SCARB2, ROBO1, CCL20, NIBAN1, ZC3H15, JARID2, RAB23, RPS27L, IFI44L, ATP6V1G1,
PANX1, PFDN4, NRBF2, COL11A1, BEX1, SC5D, IL13RA2, SIRT1, CGGBP1, CAB39, LGALS3BP, KDM6A, CHN2, CKS2, SNX7, NAV3, PPP2R5E, IFI44, BPHL, CGRRF1, TBC1D9, RETREG1, TOX3, ACKR3, SNAP25,
LGALS4, IFITM1, MMADHC, LRRC15, ABHD6, IRS1, MAPK6, PON3, CA2, TSLIG2, IL6ST, PER3, GULP1, COL4A5, ANKRD28, TMEM176A, SERPINH1, H2AC8, ZBTB10, BACH1, CEBPG, CSNK1G3, ENPP2, NFIL3, ANK2,
NIT1, NFE2L2, EIF1AX, RNF115, OSR2, SCUBE2, SELENBP1, CDC37L1, GADD45B, ZNF165, ZNF654, SERPINI1, MCUR1, NR1D2, CREB1, COX7B, GPATCH2, ZWILCH, FBXL12, COPS2, ARL5A, GOLIM4, EPB41L3, CYBRD1, ACVR1,
CRISPLD2, MED21, GAB2, ANKRD12, TPBG, TXN, TENT5A, SLC38A1, EXOC5, TRIB3, CALB1, SEPHS2, ATG5, MFAP2, TWIST1, GABPB1, REEP1, SEC62, CCL14, NUP58, CDKN1A, SNX13, SPAG9, CREB3L1, BNC2,
ZIC1, TMEM14B, TSC22D2, MAP3K2, PAWR, CEP350, TMEM59, WT1, ZSCAN31, REV3L, SERINC1, GPC4, TOGARAM1, RB1CC1, ETNK1, CTSH, HSPA13, EDNRB, SNX11, ZNF586, HSPE1, COQ10B, MMP19, CEL, GSTA1,
GNA11, SENP6, CTH, NEFM, THY1, ZNF91, ETS1, SEC61B, DUSP14, EPS8, RGS16, MPDZ, GPR137B, NHS, RCAN2, CHRNA3, RAB8B, TMEM260, MED13, MRPS30, MPPED2, KIN, AMPH, KLF7, CHORDC1

Decreased expression (249):
RPS4Y1, S100A8, KRT7, C3, RARRES1, BHLHE41, S100A9, GPX3, HOPX, GABRP, KRT14, KRT17, PDE4B, KRT13, ID1, VWF, FASN, TM4SF1, SERPINE2, SLPI, S100P, CLU, KDM5D, MTA1, DEPP1,
NTRK2, KRT5, TRIM29, FABP4, TARBP1, ABLIM1, EIF1AY, KRT19, SERPINB5, SRGN, LTF, FABP7, CHST15, S100A7, CSTA, TGM2, NNMT, NR2F1, PDGFRA, SORBS2, KRT15, ZNF185, MGP, CHI3L1, EFEMP1,
IGLL1, ALDH3A1, SYNM, C7, KRT6A, KRT6B, SPRR3, EEF1A2, MMP7, ID3, TSPO, SOX10, LCP1, ADIRF, FMO2, AQP3, ENG, KRT18, DGKZ, MAP3K5, ALDH5A1, KAZN, BAMBI, MUC16, PSCA,
CSGALNACT1, P3H2, PROM1, IKBKE, ID4, PI3, MAGEA3, SFRP1, BGN, SERPINB3, HMG20B, GSTK1, PRKAR2B, LCN2, FGFR3, H1-10, F3, PODXL, ZBTB16, NRCAM, NDRG2, SERPINB6, MSLN, SNCA, EREG,
SLC5A6, TRIB2, CX3CL1, JAG1, SNX10, GMDS, ACTA2, NPDC1, APOD, PLIN1, MYH11, CLIC3, CRISP3, LTA4H, COG7, RXYLT1, TAGLN, HCLS1, OPN3, FOXC1, NEBL, SCD, CSF2RB, KRT23, ARHGDIB,
ADH1B, JCHAIN, CD320, PAPSS2, ICMT, ADIPOQ, MUC5B, UPK1B, ATP6V0E2, SLC6A14, CAV2, KRT16, HLA-DQA1, SEC14L1, PALMD, KCNN4, TINAGL1, DDX3Y, CHRDL1, EIF5A, KANK1, GIMAP4, RBBP4, CD14, TFPI,
ITM2A, A2M, NID2, FERMT1, AEBP1, MARCKSL1, VTCN1, CYP1A1, PEBP1, KLK6, PADI2, PLPP2, FTO, MYO5C, LXN, LY6D, SIK1, NES, CAMK2N1, DLG5, MIA, AREG, INAVA, PGD, BIRC5,
NCAPD3, DHRS3, SMARCD2, NFIB, LAPTM5, GPX4, ANXA1, CLCA2, ARHGEF6, BCR, HACD2, MFGE8, TAL1, PRKD3, CRYBG1, DUOX1, AGR2, CDKN1B, MMRN1, BMP6, PTPRN2, TIE1, CRIP2, PXDN, MCAM,
COBL, CAST, CYFIP1, SPINT2, NTS, CFD, PITX1, DMD, NOTCH3, FABP5, TPM2, COL4A1, NDRG3, EML3, TALDO1, HEY1, TTYH1, BTN3A1, NELL1, SERPINB9, AKR7A2, OPHN1, TCAF1, FLOT2, UNG,
SCRG1, EHBP1, CD9, LDB2, CBR4, C1S, LMNB1, CDC25B, XRCC6, PUF60, DUSP4, LIG1, LAMA5, HSP90B2P, CDH5, WWTR1, PUS7, PKP1, PASK, ISYNA1, FXYD5, KLK10, PBX1, SRM

Link: https://ncbi.nlm.nih.gov/gene/8536
